Organism: Homo sapiens
Source: Enrichr library LINCS L1000 Chem Pert
Set type: genes differentially expressed after treatment with a drug or compound
Resource: https://clue.io/

Up-regulated or higher (127):
- LHX1 (LIM homeobox 1)
- NUDT2 (nudix hydrolase 2)
- EI24 (EI24 autophagy associated transmembrane protein)
- ATP9B (ATPase phospholipid transporting 9B)
- VIPAS39 (VPS33B interacting protein, apical-basolateral polarity regulator, spe-39 homolog)
- AASS (aminoadipate-semialdehyde synthase)
- BCL7A (BAF chromatin remodeling complex subunit BCL7A)
- ANKRA2 (ankyrin repeat family A member 2)
- ACTL8 (actin like 8)
- AKAP9 (A-kinase anchoring protein 9)
- REX1BD (required for excision 1-B domain containing)
- NPR2 (natriuretic peptide receptor 2)
- IL22RA1 (interleukin 22 receptor subunit alpha 1)
- DENND2D (DENN domain containing 2D)
- PRPSAP2 (phosphoribosyl pyrophosphate synthetase associated protein 2)
- ITPR1 (inositol 1,4,5-trisphosphate receptor type 1)
- MELK (maternal embryonic leucine zipper kinase)
- HEMK1 (HemK methyltransferase 1, mitochondrial release factors N(5)-glutamine)
- DPF2 (double PHD fingers 2)
- NPHS2 (NPHS2 stomatin family member, podocin)
- NABP1 (nucleic acid binding protein 1)
- GYG2 (glycogenin 2)
- HOMER2 (homer scaffold protein 2)
- ALG12 (ALG12 alpha-1,6-mannosyltransferase)
- CYLD (CYLD lysine 63 deubiquitinase)
- EIF2B3 (eukaryotic translation initiation factor 2B subunit gamma)
- KDM4A (lysine demethylase 4A)
- ARHGAP33 (Rho GTPase activating protein 33)
- PWP1 (PWP1 homolog, endonuclein)
- RNF34 (ring finger protein 34)
- IGFBP6 (insulin like growth factor binding protein 6)
- CYP4A11 (cytochrome P450 family 4 subfamily A member 11)
- IGFBP1 (insulin like growth factor binding protein 1)
- JAK3 (Janus kinase 3)
- ETAA1 (ETAA1 activator of ATR kinase)
- PPP6R1 (protein phosphatase 6 regulatory subunit 1)
- AGER (advanced glycosylation end-product specific receptor)
- PPFIBP2 (PPFIB scaffold protein 2)
- PRKCI (protein kinase C iota)
- PHGDH (phosphoglycerate dehydrogenase)
- ZZEF1 (zinc finger ZZ-type and EF-hand domain containing 1)
- SLC30A3 (solute carrier family 30 member 3)
- NCK2 (NCK adaptor protein 2)
- FOXM1 (forkhead box M1)
- CALU (calumenin)
- JUN (Jun proto-oncogene, AP-1 transcription factor subunit)
- ZNF586 (zinc finger protein 586)
- ZSCAN16 (zinc finger and SCAN domain containing 16)
- ZRSR2 (zinc finger CCCH-type, RNA binding motif and serine/arginine rich 2)
- CCL25 (C-C motif chemokine ligand 25)
- HSPH1 (heat shock protein family H (Hsp110) member 1)
- EDEM3 (ER degradation enhancing alpha-mannosidase like protein 3)
- REEP4 (receptor accessory protein 4)
- HNRNPA3 (heterogeneous nuclear ribonucleoprotein A3)
- ITPK1 (inositol-tetrakisphosphate 1-kinase)
- AHCYL2 (adenosylhomocysteinase like 2)
- GNRHR (gonadotropin releasing hormone receptor)
- WWC2 (WW and C2 domain containing 2)
- DICER1 (dicer 1, ribonuclease III)
- SFI1 (SFI1 centrin binding protein)
- KLHL21 (kelch like family member 21)
- GPR107 (G protein-coupled receptor 107)
- AKAP8L (A-kinase anchoring protein 8 like)
- ADD3 (adducin 3)
- NREP (neuronal regeneration related protein)
- CD55 (CD55 molecule (Cromer blood group))
- KIAA0509
- FN1 (fibronectin 1)
- HNF4G (hepatocyte nuclear factor 4 gamma)
- TCF12 (transcription factor 12)
- NUDT21 (nudix hydrolase 21)
- ZSCAN12 (zinc finger and SCAN domain containing 12)
- CFAP68 (cilia and flagella associated protein 68)
- CD4 (CD4 molecule)
- FKBP2 (FKBP prolyl isomerase 2)
- HSP90B1 (heat shock protein 90 beta family member 1)
- CCND2 (cyclin D2)
- DTNA (dystrobrevin alpha)
- FOXC2 (forkhead box C2)
- ALDH1A3 (aldehyde dehydrogenase 1 family member A3)
- CUL4B (cullin 4B)
- ARID4B (AT-rich interaction domain 4B)
- ARHGEF3 (Rho guanine nucleotide exchange factor 3)
- ASRGL1 (asparaginase and isoaspartyl peptidase 1)
- PTK2B (protein tyrosine kinase 2 beta)
- CD93 (CD93 molecule)
- DOCK9 (dedicator of cytokinesis 9)
- BCL11A (BCL11 transcription factor A)
- FERMT2 (FERM domain containing kindlin 2)
- LOC100499177
- ITGBL1 (integrin subunit beta like 1)
- HAVCR1 (hepatitis A virus cellular receptor 1)
- IL16 (interleukin 16)
- BCL7C (BAF chromatin remodeling complex subunit BCL7C)
- ISYNA1 (inositol-3-phosphate synthase 1)
- ANK1 (ankyrin 1)
- MIA2 (MIA SH3 domain ER export factor 2)
- APEH (acylaminoacyl-peptide hydrolase)
- DDX31 (DEAD-box helicase 31)
- KERA (keratocan)
- INVS (inversin)
- HBB (hemoglobin subunit beta)
- JPT2 (Jupiter microtubule associated homolog 2)
- ZPBP (zona pellucida binding protein)
- CLEC16A (C-type lectin domain containing 16A)
- PRPF18 (pre-mRNA processing factor 18)
- OTOF (otoferlin)
- KLC2 (kinesin light chain 2)
- ENDOU (endonuclease, poly(U) specific)
- CEP85 (centrosomal protein 85)
- NRXN2 (neurexin 2)
- ITGB3 (integrin subunit beta 3)
- PPP2R5B (protein phosphatase 2 regulatory subunit B'beta)
- EEF1A2 (eukaryotic translation elongation factor 1 alpha 2)
- NPHS1 (NPHS1 adhesion molecule, nephrin)
- HAX1 (HCLS1 associated protein X-1)
- TCF20 (transcription factor 20)
- AKAP13 (A-kinase anchoring protein 13)
- ZNF93 (zinc finger protein 93)
- PPCDC (phosphopantothenoylcysteine decarboxylase)
- ZYX (zyxin)
- NRG1 (neuregulin 1)
- CALM3 (calmodulin 3)
- PRC1 (protein regulator of cytokinesis 1)
- MEST (mesoderm specific transcript)
- ADH5 (alcohol dehydrogenase 5 (class III), chi polypeptide)
- ITGA10 (integrin subunit alpha 10)

Down-regulated or lower (67):
- ABCF3 (ATP binding cassette subfamily F member 3)
- ADAM3A (ADAM metallopeptidase domain 3A (pseudogene))
- ADRB3 (adrenoceptor beta 3)
- ALDH9A1 (aldehyde dehydrogenase 9 family member A1)
- ALDOA (aldolase, fructose-bisphosphate A)
- ALOX5AP (arachidonate 5-lipoxygenase activating protein)
- AP1M2 (adaptor related protein complex 1 subunit mu 2)
- APOC4 (apolipoprotein C4)
- ASGR2 (asialoglycoprotein receptor 2)
- ATRX (ATRX chromatin remodeler)
- CALM1 (calmodulin 1)
- CALR (calreticulin)
- CCDC33 (coiled-coil domain containing 33)
- CCL5 (C-C motif chemokine ligand 5)
- CCNC (cyclin C)
- CCZ1 (CCZ1 vacuolar protein trafficking and biogenesis associated)
- CD86 (CD86 molecule)
- CDC14B (cell division cycle 14B)
- CDK16 (cyclin dependent kinase 16)
- CHMP6 (charged multivesicular body protein 6)
- CLEC1B (C-type lectin domain family 1 member B)
- CLSTN1 (calsyntenin 1)
- CNTLN (centlein)
- COL8A1 (collagen type VIII alpha 1 chain)
- COPB2 (coat protein complex I subunit beta 2)
- DCP1A (decapping mRNA 1A)
- DDX18 (DEAD-box helicase 18)
- DHRS2 (dehydrogenase/reductase 2)
- DLEC1 (DLEC1 cilia and flagella associated protein)
- DNAH17 (dynein axonemal heavy chain 17)
- DNAJC4 (DnaJ heat shock protein family (Hsp40) member C4)
- DPYD (dihydropyrimidine dehydrogenase)
- EGFR (epidermal growth factor receptor)
- ELAC2 (elaC ribonuclease Z 2)
- ESRRA (estrogen related receptor alpha)
- FADS2 (fatty acid desaturase 2)
- FAM120A (family with sequence similarity 120 member A)
- FAM162A (family with sequence similarity 162 member A)
- G6PC2 (glucose-6-phosphatase catalytic subunit 2)
- HBS1L (HBS1 like translational GTPase)
- HHEX (hematopoietically expressed homeobox)
- HNF4A (hepatocyte nuclear factor 4 alpha)
- HOOK1 (hook microtubule tethering protein 1)
- IL1R1 (interleukin 1 receptor type 1)
- IL6 (interleukin 6)
- JMJD6 (jumonji domain containing 6, arginine demethylase and lysine hydroxylase)
- KIF14 (kinesin family member 14)
- LPAR2 (lysophosphatidic acid receptor 2)
- LSR (lipolysis stimulated lipoprotein receptor)
- MMP1 (matrix metallopeptidase 1)
- MYL9 (myosin light chain 9)
- NALF2 (NALCN channel auxiliary factor 2)
- NPAS1 (neuronal PAS domain protein 1)
- NUDT7 (nudix hydrolase 7)
- OGDH (oxoglutarate dehydrogenase)
- OXCT1 (3-oxoacid CoA-transferase 1)
- PCNX4 (pecanex 4)
- PGRMC1 (progesterone receptor membrane component 1)
- PRB1 (proline rich protein BstNI subfamily 1)
- SAYSD1 (SAYSVFN motif domain containing 1)
- SLC25A16 (solute carrier family 25 member 16)
- SPAG7 (sperm associated antigen 7)
- STAT5B (signal transducer and activator of transcription 5B)
- STK10 (serine/threonine kinase 10)
- STX4 (syntaxin 4)
- TIMM17B (translocase of inner mitochondrial membrane 17B)
- TRPV6 (transient receptor potential cation channel subfamily V member 6)

Gene set: CPC006 NCIH1836 6H-manumycin a-10.0
